# RPS6KB2

Organism: Homo sapiens
Source: Harmonizome dataset CM4AI KOLF21J CRISPRi Gene Perturbation Atlas
Set type: gene perturbation
Association: gene-gene perturbation associations by differential expression of gene A following perturbation of gene B
Measurement: gene expression by RNA-seq

ribosomal protein S6 kinase, 70kDa, polypeptide 2. This gene encodes a member of the RSK (ribosomal S6 kinase) family of serine/threonine kinases. This kinase contains a kinase catalytic domain and phosphorylates the S6 ribosomal protein and eukaryotic translation initiation factor 4B (eIF4B). Phosphorylation of S6 leads to an increase in protein synthesis and cell proliferation. [provided by RefSeq, Jan 2015] (NCBI Entrez Gene Database, 6199)

Increased expression (246):
CCDC154, MAGEB17, NT5E, LRRD1, PRSS38, EPX, H2BC3, PDCD1LG2, NEU4, TM6SF1, ACKR1, BDKRB2, PTPN22, HCRTR2, C19orf38, CD27, TRIM7, CFAP299, PRRT4, HSPB6, CX3CL1, MYL7, CCR4, CLIC5, FGF9,
TEX53, SPI1, DGAT2L6, DCAF4L1, TRPC7, GABRA6, SLC15A2, MGAT4D, UCP3, LRRC53, HES5, NCF1, CXorf65, CDKN2B, DDOST, LGALS4, ST6GALNAC2, UBE2NL, TMC2, CLDN14, SLC10A5, UNC93A, RAMP3, TRPC5OS, LRTM3,
DTNA, TRIM77, GADL1, VN1R1, C3orf22, TDRD6, C2orf80, OR1L8, KCNE1, MAGED4, SAMD11, TNFRSF19, STAC3, PCDHB12, RPS14, LSM11, PCDHA7, PCDHA3, PCDHA2, AKR1D1, IL16, MSX2, VCX3B, FMR1NB, ZNF257,
KLRF1, LRRC71, REC114, TMEM119, MOV10L1, PCP4L1, PTEN, CSRP3, TMEM40, QTRT1, KLRK1, PRICKLE4, SLC2A5, BTC, KRT80, ALB, SELPLG, KIRREL2, PRKAG3, PVRIG, FRMD7, ZNF98, ATR, NCBP2L, AGTR1,
SOX1, RD3, CCN3, C2CD4B, FOXE1, LYL1, RGCC, GSG1L2, TRIM75, TEX12, ABCB7, ITGB2, SMR3B, POU2AF1, KLHL6, AQP9, DEPP1, MAP3K19, KLF4, SCT, CCN5, ADAM2, NPBWR1, ARL13A, KBTBD2,
SMIM17, EFCAB12, SERPINB4, MGP, CIMIP2A, MEPE, ILF3, KRABD2, SFTA2, TTC24, DEFB135, PRR20G, SCUBE2, FCRL2, GOLGA8T, CNBP, MAGED4B, SPHKAP, CTSE, CPNE8-AS1, F13B, C22orf31, HRG, GREM1, BPIFC,
SYTL4, RCC2, BRI3, SEPTIN14, NAT16, APOL6, PATE2, PGM5, ANGPTL6, GRM6, POLR1D, IRX3, SLC25A23, TMEM88, RP1, C3AR1, BANF2, GBP4, MT1A, SLITRK2, DAND5, NFILZ, GP1BA, PCDHGB4, ITGBL1,
PALMD, H1-6, ZNF132, SLC13A5, GP1BB, PDCD1, PTGDR, ACKR2, FOSB, HSPB1, GCN1, DMTN, YWHAB, GPAT3, CLDN9, NLN, HSPB2, KISS1R, THAP6, SPCS2, RWDD1, HDDC2, C2CD5, HEMK1, RPL23A,
CENPX, MUC1, OTUB1, TMEM243, VAT1, KIAA1217, GPN1, MRRF, OR6B1, BCAN, CTR9, ZFP92, ATPAF1, WBP11, TUBA1C, MFSD2B, MYDGF, NFS1, PHGDH, UBE2V1, DCUN1D5, TRIM65, RPL15, SLC7A3, MPHOSPH6,
BRMS1, RNF34, RIOK1, TENM1, RPS10, PRICKLE1, RPL5, CNIH3, DNAH17, MYADM, DYM, TCP11L1, EEF1A1, ZBTB7B, KIAA1614, FOXD3, SLC12A1, TRIM14, HNRNPA0, FARP1, BCAS4

Decreased expression (123):
- TNFAIP3 (TNF alpha induced protein 3)
- TMEM171 (transmembrane protein 171)
- CNDP1 (carnosine dipeptidase 1)
- PTGFR (prostaglandin F receptor)
- FER1L6 (fer-1 like family member 6)
- SPDYE2B (speedy/RINGO cell cycle regulator family member E2B)
- DNAI2 (dynein axonemal intermediate chain 2)
- IZUMO1 (izumo sperm-oocyte fusion 1)
- BIK (BCL2 interacting killer)
- AGBL4 (AGBL carboxypeptidase 4)
- IL2RB (interleukin 2 receptor subunit beta)
- ICOSLG (inducible T cell costimulator ligand)
- FAM178B (family with sequence similarity 178 member B)
- ZNF256 (zinc finger protein 256)
- ZRSR2 (zinc finger CCCH-type, RNA binding motif and serine/arginine rich 2)
- SLC3A1 (solute carrier family 3 member 1)
- NLRP10 (NLR family pyrin domain containing 10)
- LRRC10B (leucine rich repeat containing 10B)
- TSGA13 (testis specific 13)
- ACOT12 (acyl-CoA thioesterase 12)
- SLC39A13 (solute carrier family 39 member 13)
- CLCN1 (chloride voltage-gated channel 1)
- TMC8 (transmembrane channel like 8)
- WDR87 (WD repeat domain 87)
- GRM2 (glutamate metabotropic receptor 2)
- BAHD1 (bromo adjacent homology domain containing 1)
- STBD1 (starch binding domain 1)
- HTR3E (5-hydroxytryptamine receptor 3E)
- ATP6V0A4 (ATPase H+ transporting V0 subunit a4)
- GOT1 (glutamic-oxaloacetic transaminase 1)
- ELFN2 (extracellular leucine rich repeat and fibronectin type III domain containing 2)
- ABCB1 (ATP binding cassette subfamily B member 1)
- CD200R1 (CD200 receptor 1)
- AMN (amnion associated transmembrane protein)
- TMEM31 (transmembrane protein 31)
- UBXN10 (UBX domain protein 10)
- CDH22 (cadherin 22)
- LSAMP (limbic system associated membrane protein)
- RTL5 (retrotransposon Gag like 5)
- KCNA1 (potassium voltage-gated channel subfamily A member 1)
- RNF227 (ring finger protein 227)
- LRRC27 (leucine rich repeat containing 27)
- STX16 (syntaxin 16)
- RAB36 (RAB36, member RAS oncogene family)
- CFAP68 (cilia and flagella associated protein 68)
- CLIC4 (CLIC family member 4)
- SLC14A1 (solute carrier family 14 member 1 (Kidd blood group))
- CAMK2A (calcium/calmodulin dependent protein kinase II alpha)
- PIH1D2 (PIH1 domain containing 2)
- LETM1 (leucine zipper and EF-hand containing transmembrane protein 1)
- NOL9 (nucleolar protein 9)
- PCDH7 (protocadherin 7)
- DMAC2 (distal membrane arm assembly component 2)
- IL4R (interleukin 4 receptor)
- BAZ1B (bromodomain adjacent to zinc finger domain 1B)
- DIAPH3 (diaphanous related formin 3)
- CGN (cingulin)
- ATXN7L3B (ataxin 7 like 3B)
- BRD8 (bromodomain containing 8)
- HYOU1 (hypoxia up-regulated 1)
- CTNND1 (catenin delta 1)
- ABCC10 (ATP binding cassette subfamily C member 10)
- TYW3 (tRNA-yW synthesizing protein 3 homolog)
- MAP6D1 (MAP6 domain containing 1)
- C1orf116 (chromosome 1 open reading frame 116)
- C5orf47 (chromosome 5 open reading frame 47)
- SENP3 (SUMO specific peptidase 3)
- TMEM233 (transmembrane protein 233)
- JDP2 (Jun dimerization protein 2)
- KYAT3 (kynurenine aminotransferase 3)
- TMEM237 (transmembrane protein 237)
- LOC730098 (uncharacterized LOC730098)
- PSME4 (proteasome activator subunit 4)
- HDAC9 (histone deacetylase 9)
- ADAMTS9 (ADAM metallopeptidase with thrombospondin type 1 motif 9)
- CUX1 (cut like homeobox 1)
- SCG5 (secretogranin V)
- KDM4A (lysine demethylase 4A)
- ENGASE (endo-beta-N-acetylglucosaminidase)
- IGF2BP1 (insulin like growth factor 2 mRNA binding protein 1)
- CD46 (CD46 molecule)
- BMF (Bcl2 modifying factor)
- LOC728743 (zinc finger domain-containing protein LOC728743)
- SOX9 (SRY-box transcription factor 9)
- NECTIN1 (nectin cell adhesion molecule 1)
- ZNF394 (zinc finger protein 394)
- ADAMTS20 (ADAM metallopeptidase with thrombospondin type 1 motif 20)
- TAF1 (TATA-box binding protein associated factor 1)
- WWOX (WW domain containing oxidoreductase)
- ZNF319 (zinc finger protein 319)
- CAB39L (calcium binding protein 39 like)
- TNNC1 (troponin C1, slow skeletal and cardiac type)
- TNIK (TRAF2 and NCK interacting kinase)
- FOXL2NB (FOXL2 neighbor)
- SLC12A8 (solute carrier family 12 member 8)
- SLC15A3 (solute carrier family 15 member 3)
- REXO4 (RNA exonuclease 4)
- CPA6 (carboxypeptidase A6)
- FUBP1 (far upstream element binding protein 1)
- ADAM22 (ADAM metallopeptidase domain 22)
- CAMK2N2 (calcium/calmodulin dependent protein kinase II inhibitor 2)
- SPINK2 (serine peptidase inhibitor Kazal type 2)
- SELENOO (selenoprotein O)
- HIF3A (hypoxia inducible factor 3 subunit alpha)
- CRABP2 (cellular retinoic acid binding protein 2)
- TRIM71 (tripartite motif containing 71)
- CCZ1B (CCZ1B vacuolar protein trafficking and biogenesis associated)
- CPAMD8 (C3 and PZP like alpha-2-macroglobulin domain containing 8)
- GUCY2D (guanylate cyclase 2D, retinal)
- FDXACB1 (ferredoxin-fold anticodon binding domain containing 1)
- SLC4A3 (solute carrier family 4 member 3)
- ARV1 (ARV1 fatty acid homeostasis modulator)
- DNMT3A (DNA methyltransferase 3 alpha)
- KANTR (KANTR integral membrane protein)
- C3orf38 (chromosome 3 open reading frame 38)
- HS3ST2 (heparan sulfate-glucosamine 3-sulfotransferase 2)
- SEMA4B (semaphorin 4B)
- PTPN18 (protein tyrosine phosphatase non-receptor type 18)
- SLCO1A2 (solute carrier organic anion transporter family member 1A2)
- ZNF572 (zinc finger protein 572)
- FZD9 (frizzled class receptor 9)
- PM20D1 (peptidase M20 domain containing 1)
- SLC39A11 (solute carrier family 39 member 11)
